suramin
Homo sapiens, Harmonizome dataset LINCS L1000 CMAP Chemical Perturbation Consensus Signatures

Set type: small molecule perturbation
Association: gene-small molecule associations by differential expression of gene following small molecule perturbation
Measurement: gene expression by L1000 assay

Increased expression (2):
- FSD1 (fibronectin type III and SPRY domain containing 1)
- ACAA2 (acetyl-CoA acyltransferase 2)

Decreased expression (2):
BAD ETV1
